Oxaliplatin_LS 180
Homo sapiens, Harmonizome dataset Tahoe Therapeutics Tahoe 100M Perturbation Atlas

Oxaliplatin perturbation in LS 180 cell line (Tahoe Therapeutics)

Set type: drug perturbation
Association: gene-drug perturbation associations by differential expression of gene following drug perturbation
Measurement: gene expression by RNA-seq

Increased expression (100):
- CEMIP (cell migration inducing hyaluronidase 1)
- FAT1 (FAT atypical cadherin 1)
- KRT8 (keratin 8)
- GMDS (GDP-mannose 4,6-dehydratase)
- SLC12A2 (solute carrier family 12 member 2)
- HSP90AA1 (heat shock protein 90 alpha family class A member 1)
- EXT1 (exostosin glycosyltransferase 1)
- MYH9 (myosin heavy chain 9)
- HSPA8 (heat shock protein family A (Hsp70) member 8)
- SPTBN1 (spectrin beta, non-erythrocytic 1)
- KRT18 (keratin 18)
- AGAP1 (ArfGAP with GTPase domain, ankyrin repeat and PH domain 1)
- SRRM2 (serine/arginine repetitive matrix 2)
- MYO1E (myosin IE)
- EEF2 (eukaryotic translation elongation factor 2)
- VCL (vinculin)
- MPRIP (myosin phosphatase Rho interacting protein)
- ACTG1 (actin gamma 1)
- CD55 (CD55 molecule (Cromer blood group))
- ASPH (aspartate beta-hydroxylase)
- SAMD5 (sterile alpha motif domain containing 5)
- PTPRK (protein tyrosine phosphatase receptor type K)
- SPTAN1 (spectrin alpha, non-erythrocytic 1)
- SLC2A1 (solute carrier family 2 member 1)
- HNRNPA2B1 (heterogeneous nuclear ribonucleoprotein A2/B1)
- EGFR (epidermal growth factor receptor)
- PDLIM5 (PDZ and LIM domain 5)
- TRAPPC9 (trafficking protein particle complex subunit 9)
- LPP (LIM domain containing preferred translocation partner in lipoma)
- SMYD3 (SET and MYND domain containing 3)
- PPP3CA (protein phosphatase 3 catalytic subunit alpha)
- PLEC (plectin)
- FHIT (fragile histidine triad diadenosine triphosphatase)
- GRIN2B (glutamate ionotropic receptor NMDA type subunit 2B)
- NAB1 (NGFI-A binding protein 1)
- HIVEP2 (HIVEP zinc finger 2)
- EPHB2 (EPH receptor B2)
- RPL3 (ribosomal protein L3)
- HNRNPA1 (heterogeneous nuclear ribonucleoprotein A1)
- PARD3B (par-3 family cell polarity regulator beta)
- CTBP2 (C-terminal binding protein 2)
- DYNC1H1 (dynein cytoplasmic 1 heavy chain 1)
- TPM1 (tropomyosin 1)
- NALF1 (NALCN channel auxiliary factor 1)
- IMMP2L (inner mitochondrial membrane peptidase subunit 2)
- NUMA1 (nuclear mitotic apparatus protein 1)
- NFAT5 (nuclear factor of activated T cells 5)
- PTPRG (protein tyrosine phosphatase receptor type G)
- MBNL1 (muscleblind like splicing regulator 1)
- HNRNPU (heterogeneous nuclear ribonucleoprotein U)
- VEGFA (vascular endothelial growth factor A)
- MLEC (malectin)
- RAD51B (RAD51 paralog B)
- ABR (ABR activator of RhoGEF and GTPase)
- PITPNC1 (phosphatidylinositol transfer protein cytoplasmic 1)
- AKAP13 (A-kinase anchoring protein 13)
- NONO (non-POU domain containing octamer binding)
- OSBPL10 (oxysterol binding protein like 10)
- SVIL (supervillin)
- CMIP (c-Maf inducing protein)
- CALR (calreticulin)
- MACF1 (microtubule actin crosslinking factor 1)
- MYH14 (myosin heavy chain 14)
- ARHGAP26 (Rho GTPase activating protein 26)
- EEF1A1 (eukaryotic translation elongation factor 1 alpha 1)
- ECT2 (epithelial cell transforming 2)
- MAML3 (mastermind like transcriptional coactivator 3)
- GULP1 (GULP PTB domain containing engulfment adaptor 1)
- PRKDC (protein kinase, DNA-activated, catalytic subunit)
- ARID1B (AT-rich interaction domain 1B)
- LOC112694756 (uncharaterized LOC112694756)
- MGAT5 (alpha-1,6-mannosylglycoprotein 6-beta-N-acetylglucosaminyltransferase)
- PLEKHA6 (pleckstrin homology domain containing A6)
- HDAC4 (histone deacetylase 4)
- EIF4G3 (eukaryotic translation initiation factor 4 gamma 3)
- TMSB4X (thymosin beta 4 X-linked)
- FLNA (filamin A)
- MYO5B (myosin VB)
- ALCAM (activated leukocyte cell adhesion molecule)
- ST3GAL1 (ST3 beta-galactoside alpha-2,3-sialyltransferase 1)
- LRCH1 (leucine rich repeats and calponin homology domain containing 1)
- CENPF (centromere protein F)
- INTS6 (integrator complex subunit 6)
- ACTN4 (actinin alpha 4)
- SEPTIN9 (septin 9)
- QSOX1 (quiescin sulfhydryl oxidase 1)
- SOX9 (SRY-box transcription factor 9)
- CADPS (calcium dependent secretion activator)
- EXOC4 (exocyst complex component 4)
- SMAD3 (SMAD family member 3)
- WWOX (WW domain containing oxidoreductase)
- NCEH1 (neutral cholesterol ester hydrolase 1)
- PDE4D (phosphodiesterase 4D)
- TUBA1B (tubulin alpha 1b)
- CRIM1 (cysteine rich transmembrane BMP regulator 1)
- PSD3 (pleckstrin and Sec7 domain containing 3)
- KMT2D (lysine methyltransferase 2D)
- WNK1 (WNK lysine deficient protein kinase 1)
- APP (amyloid beta precursor protein)
- NR4A1 (nuclear receptor subfamily 4 group A member 1)

Decreased expression (100):
GAPDH, HSPA5, PTMA, GOLGA4, NDRG1, MDM2, TXNIP, FAM13A, P4HA1, TNFRSF10B, ANXA2, SCD, ZNF292, RBPJ, PABPC1, PNISR, GCC2, WDR45B, EREG, RPS6, ESYT2, PTPRR, RBM39, KDM3A, GDF15,
PRSS3, TMSB10, HMGA1, ERC2, MUC6, KMT2E, MON2, HSD17B12, UBA6, OGA, EXOC1, KDM7A, ERO1A, SEC31A, NCOR1, GPRC5A, HSPD1, ARID4B, FNBP1L, RAB1A, PPP2R2A, ZMYM2, MUC5AC, SBF2, SLC7A11,
FBXW7, USP3, DERA, COG5, NPSR1, RPL12, PAN3, RNF145, S100A6, WASF2, TAF1D, TNKS, RPL34, CALB1, MXI1, TAX1BP1, BIRC6, MMAB, INSIG1, GARS1, FHIP1A, ZFAND3, MBD5, NF1, TFG,
AKAP9, S100A10, RAB3GAP1, NAMPT, RPS8, AP3B1, AGR2, TM9SF3, CD2AP, PIK3C2A, RPL18, PGK1, MBNL2, SPAG9, DDIT4, CCNI, BTG1, RPL32, RPLP1, RLF, SRP54, PPP1CC, RNMT, RPS23, SERPINB5
